Organism: Homo sapiens
Source: Harmonizome dataset Tahoe Therapeutics Tahoe 100M Perturbation Atlas
Set type: drug perturbation
Association: gene-drug perturbation associations by differential expression of gene following drug perturbation
Measurement: gene expression by RNA-seq

Increased expression (100):
- IGFBP3 (insulin like growth factor binding protein 3)
- FN1 (fibronectin 1)
- COL6A3 (collagen type VI alpha 3 chain)
- VEGFA (vascular endothelial growth factor A)
- NDRG1 (N-myc downstream regulated 1)
- PABPC1 (poly(A) binding protein cytoplasmic 1)
- HSP90B1 (heat shock protein 90 beta family member 1)
- SPOCK1 (SPARC (osteonectin), cwcv and kazal like domains proteoglycan 1)
- ATP13A3 (ATPase 13A3)
- EEF2 (eukaryotic translation elongation factor 2)
- CALR (calreticulin)
- TRIO (trio Rho guanine nucleotide exchange factor)
- MYH9 (myosin heavy chain 9)
- TIMP3 (TIMP metallopeptidase inhibitor 3)
- HSP90AB1 (heat shock protein 90 alpha family class B member 1)
- ERO1A (endoplasmic reticulum oxidoreductase 1 alpha)
- ADAMTS6 (ADAM metallopeptidase with thrombospondin type 1 motif 6)
- BHLHE40 (basic helix-loop-helix family member e40)
- ZNF292 (zinc finger protein 292)
- SPARC (secreted protein acidic and cysteine rich)
- UBR5 (ubiquitin protein ligase E3 component n-recognin 5)
- CADM1 (cell adhesion molecule 1)
- QKI (QKI, KH domain containing RNA binding)
- ELL2 (elongation factor for RNA polymerase II 2)
- ARRDC3 (arrestin domain containing 3)
- COL1A2 (collagen type I alpha 2 chain)
- ANKRD11 (ankyrin repeat domain 11)
- PDE10A (phosphodiesterase 10A)
- TPM4 (tropomyosin 4)
- GBE1 (1,4-alpha-glucan branching enzyme 1)
- PTK2 (protein tyrosine kinase 2)
- USP3 (ubiquitin specific peptidase 3)
- DST (dystonin)
- RLF (RLF zinc finger)
- APP (amyloid beta precursor protein)
- RAB6A (RAB6A, member RAS oncogene family)
- PPP2R2A (protein phosphatase 2 regulatory subunit Balpha)
- FAM13A (family with sequence similarity 13 member A)
- P4HA1 (prolyl 4-hydroxylase subunit alpha 1)
- HSPA9 (heat shock protein family A (Hsp70) member 9)
- KTN1 (kinectin 1)
- NAMPT (nicotinamide phosphoribosyltransferase)
- KCNMA1 (potassium calcium-activated channel subfamily M alpha 1)
- GOLGA4 (golgin A4)
- HYOU1 (hypoxia up-regulated 1)
- KHDRBS3 (KH RNA binding domain containing, signal transduction associated 3)
- UBA6 (ubiquitin like modifier activating enzyme 6)
- MXI1 (MAX interactor 1, dimerization protein)
- COPA (coat protein complex I subunit alpha)
- DYRK1A (dual specificity tyrosine phosphorylation regulated kinase 1A)
- ABCA1 (ATP binding cassette subfamily A member 1)
- BRD4 (bromodomain containing 4)
- WAC (WW domain containing adaptor with coiled-coil)
- KLF7 (KLF transcription factor 7)
- PGK1 (phosphoglycerate kinase 1)
- CD109 (CD109 molecule)
- NPEPPS (aminopeptidase puromycin sensitive)
- HNRNPU (heterogeneous nuclear ribonucleoprotein U)
- KMT2C (lysine methyltransferase 2C)
- COL5A1 (collagen type V alpha 1 chain)
- ENO1 (enolase 1)
- DSPP (dentin sialophosphoprotein)
- ANXA5 (annexin A5)
- ITGB1 (integrin subunit beta 1)
- PRRC2C (proline rich coiled-coil 2C)
- KMT2E (lysine methyltransferase 2E (inactive))
- ZFAND3 (zinc finger AN1-type containing 3)
- ZNF148 (zinc finger protein 148)
- ESYT2 (extended synaptotagmin 2)
- GARS1 (glycyl-tRNA synthetase 1)
- SNX9 (sorting nexin 9)
- TPR (translocated promoter region, nuclear basket protein)
- CALU (calumenin)
- VCAN (versican)
- CDH13 (cadherin 13)
- PDE8A (phosphodiesterase 8A)
- DDIT4 (DNA damage inducible transcript 4)
- MLLT10 (MLLT10 histone lysine methyltransferase DOT1L cofactor)
- B2M (beta-2-microglobulin)
- PPP1CB (protein phosphatase 1 catalytic subunit beta)
- POSTN (periostin)
- ZEB1 (zinc finger E-box binding homeobox 1)
- AKT3 (AKT serine/threonine kinase 3)
- SULF1 (sulfatase 1)
- MRTFA (myocardin related transcription factor A)
- RPL3 (ribosomal protein L3)
- TMED9 (transmembrane p24 trafficking protein 9)
- HIVEP2 (HIVEP zinc finger 2)
- KCTD9 (potassium channel tetramerization domain containing 9)
- DYNC1H1 (dynein cytoplasmic 1 heavy chain 1)
- COG5 (component of oligomeric golgi complex 5)
- FOSL1 (FOS like 1, AP-1 transcription factor subunit)
- ITGA5 (integrin subunit alpha 5)
- CCNY (cyclin Y)
- HOOK2 (hook microtubule tethering protein 2)
- LAMB1 (laminin subunit beta 1)
- RYBP (RING1 and YY1 binding protein)
- PLEC (plectin)
- AKAP12 (A-kinase anchoring protein 12)
- RNF145 (ring finger protein 145)

Decreased expression (100):
GAPDH, CD44, VIM, COL1A1, TMSB10, EXT1, MT2A, ZBTB20, HSPA5, FNDC3B, PALLD, GLIS3, HLA-B, OSMR, SLC39A14, VCL, MARCKS, IER3, LOC112694756, SERPINE1, STC1, PARP14, ST3GAL1, PDLIM5, LGALS1,
ALCAM, INHBA, RIGI, ZSWIM6, IFI6, TIMP1, RPL35A, HMGA2, WWTR1, ZC3HAV1, FBN1, IL6, CLIC4, ZBTB38, MT1X, F3, NKAIN3, SQSTM1, MTSS1, PTGS2, CALM1, RPL19, ZNF644, SERPINE2, RPL28,
FTL, RPL30, FKBP10, DPYSL3, TAPBP, TM4SF1, RRBP1, S100A6, TPT1, PAPPA, SPDYA, SLC7A2, ARPC2, EGR1, IL6ST, PLSCR1, ZNFX1, RPL11, IFI16, SLC22A23, TFPI, RPLP1, HLA-A, IFIH1, PSD3,
RPS21, LDHA, CD59, NABP1, ISG15, EFCAB13, TMEM158, RPL26, ATP1B3, IFITM3, NCOA7, SRGN, ACTG1, SLC4A7, INTS6, NFKBIZ, PDIA5, N4BP2L2, PHLDA1, TMEM263, SEC22A, GOLGB1, PTPRF, RPS19, IQCJ-SCHIP1

Set: Relugolix_HS-578T
Relugolix perturbation in HS-578T cell line (Tahoe Therapeutics)
